CPC006 HA1E 6H-emetine dihydrochloride hydrate (74)-0.63
Homo sapiens, Enrichr library LINCS L1000 Chem Pert

Set type: genes differentially expressed after treatment with a drug or compound
Resource: https://clue.io/

Up-regulated or higher (134):
- ABAT (4-aminobutyrate aminotransferase)
- ABCA5 (ATP binding cassette subfamily A member 5)
- ABCA6 (ATP binding cassette subfamily A member 6)
- ABCD2 (ATP binding cassette subfamily D member 2)
- ABCF2 (ATP binding cassette subfamily F member 2)
- ACTN1 (actinin alpha 1)
- AGPAT1 (1-acylglycerol-3-phosphate O-acyltransferase 1)
- ALDH7A1 (aldehyde dehydrogenase 7 family member A1)
- ALDOC (aldolase, fructose-bisphosphate C)
- ALOX12 (arachidonate 12-lipoxygenase, 12S type)
- AMACR (alpha-methylacyl-CoA racemase)
- AMDHD2 (amidohydrolase domain containing 2)
- ANO10 (anoctamin 10)
- ANXA4 (annexin A4)
- AP2S1 (adaptor related protein complex 2 subunit sigma 1)
- AP3B1 (adaptor related protein complex 3 subunit beta 1)
- APOE (apolipoprotein E)
- ARG2 (arginase 2)
- ARHGAP28 (Rho GTPase activating protein 28)
- ARHGAP6 (Rho GTPase activating protein 6)
- ARMH3 (armadillo like helical domain containing 3)
- ARSD (arylsulfatase D)
- ATAD3A (ATPase family AAA domain containing 3A)
- ATP2B3 (ATPase plasma membrane Ca2+ transporting 3)
- ATP5F1D (ATP synthase F1 subunit delta)
- B4GALT3 (beta-1,4-galactosyltransferase 3)
- BAP1 (BRCA1 associated deubiquitinase 1)
- BCAR3 (BCAR3 adaptor protein, NSP family member)
- BEX4 (brain expressed X-linked 4)
- BHLHE40 (basic helix-loop-helix family member e40)
- BNIP3L (BCL2 interacting protein 3 like)
- C11orf71 (chromosome 11 open reading frame 71)
- C6orf62 (chromosome 6 open reading frame 62)
- CACNG4 (calcium voltage-gated channel auxiliary subunit gamma 4)
- CACNG5 (calcium voltage-gated channel auxiliary subunit gamma 5)
- CALM1 (calmodulin 1)
- CBR3 (carbonyl reductase 3)
- CCDC30 (coiled-coil domain containing 30)
- CCDC59 (coiled-coil domain containing 59)
- CCL25 (C-C motif chemokine ligand 25)
- CCN2 (cellular communication network factor 2)
- CCR1 (C-C motif chemokine receptor 1)
- CD3G (CD3 gamma subunit of T-cell receptor complex)
- CD4 (CD4 molecule)
- CDK11A (cyclin dependent kinase 11A)
- CERS4 (ceramide synthase 4)
- CGGBP1 (CGG triplet repeat binding protein 1)
- CIAO3 (cytosolic iron-sulfur assembly component 3)
- CTRL (chymotrypsin like)
- CXCR4 (C-X-C motif chemokine receptor 4)
- CYP3A7 (cytochrome P450 family 3 subfamily A member 7)
- DDX28 (DEAD-box helicase 28)
- DKK3 (dickkopf Wnt signaling pathway inhibitor 3)
- DPAGT1 (dolichyl-phosphate N-acetylglucosaminephosphotransferase 1)
- DR1 (down-regulator of transcription 1)
- EDA (ectodysplasin A)
- EED (embryonic ectoderm development)
- EHD2 (EH domain containing 2)
- EPB41L1 (erythrocyte membrane protein band 4.1 like 1)
- FAM149B1 (family with sequence similarity 149 member B1)
- FAM153A (family with sequence similarity 153 member A)
- FGF5 (fibroblast growth factor 5)
- FLAD1 (flavin adenine dinucleotide synthetase 1)
- FOLH1 (folate hydrolase 1)
- FOXC2 (forkhead box C2)
- GABRG2 (gamma-aminobutyric acid type A receptor subunit gamma2)
- GAD1 (glutamate decarboxylase 1)
- GALNS (galactosamine (N-acetyl)-6-sulfatase)
- GAS2L1 (growth arrest specific 2 like 1)
- GIN1 (gypsy retrotransposon integrase 1)
- GINS2 (GINS complex subunit 2)
- GIP (gastric inhibitory polypeptide)
- GJB1 (gap junction protein beta 1)
- GNAS (GNAS complex locus)
- GNAT1 (G protein subunit alpha transducin 1)
- GNL3L (G protein nucleolar 3 like)
- GP9 (glycoprotein IX platelet)
- GREM2 (gremlin 2, DAN family BMP antagonist)
- GRM5 (glutamate metabotropic receptor 5)
- GUF1 (GTP binding elongation factor GUF1)
- GYPA (glycophorin A (MNS blood group))
- H1-5 (H1.5 linker histone, cluster member)
- HEMK1 (HemK methyltransferase 1, mitochondrial release factors N(5)-glutamine)
- HFE (homeostatic iron regulator)
- HOMER2 (homer scaffold protein 2)
- IPO9 (importin 9)
- IRF5 (interferon regulatory factor 5)
- ITFG2 (integrin alpha FG-GAP repeat containing 2)
- JPT2 (Jupiter microtubule associated homolog 2)
- KHDC4 (KH domain containing 4, pre-mRNA splicing factor)
- KLHL35 (kelch like family member 35)
- LAMA4 (laminin subunit alpha 4)
- LAMB4 (laminin subunit beta 4)
- LIPA (lipase A, lysosomal acid type)
- LPGAT1 (lysophosphatidylglycerol acyltransferase 1)
- LSM14A (LSM14A mRNA processing body assembly factor)
- NALF1 (NALCN channel auxiliary factor 1)
- NASP (nuclear autoantigenic sperm protein)
- NCOA3 (nuclear receptor coactivator 3)
- NFIB (nuclear factor I B)
- NPC1 (NPC intracellular cholesterol transporter 1)
- NPR2 (natriuretic peptide receptor 2)
- NR0B1 (nuclear receptor subfamily 0 group B member 1)
- OXLD1 (oxidoreductase like domain containing 1)
- P4HTM (prolyl 4-hydroxylase, transmembrane)
- PRCP (prolylcarboxypeptidase)
- PSIP1 (PC4 and SRSF1 interacting protein 1)
- PTPRF (protein tyrosine phosphatase receptor type F)
- RAD9A (RAD9 checkpoint clamp component A)
- RFC2 (replication factor C subunit 2)
- RGS2 (regulator of G protein signaling 2)
- RREB1 (ras responsive element binding protein 1)
- SEC23A (SEC23 homolog A, COPII component)
- SLC19A4P (solute carrier family 19 member 4, pseudogene)
- SLC26A1 (solute carrier family 26 member 1)
- SLC35A1 (solute carrier family 35 member A1)
- SMNDC1 (survival motor neuron domain containing 1)
- SYK (spleen associated tyrosine kinase)
- TCF3 (transcription factor 3)
- TCP1 (t-complex 1)
- TIMP2 (TIMP metallopeptidase inhibitor 2)
- TMCO1 (transmembrane and coiled-coil domains 1)
- TMT1A (thiol methyltransferase 1A)
- TOMM70 (translocase of outer mitochondrial membrane 70)
- TOR1AIP1 (torsin 1A interacting protein 1)
- TRAM2 (translocation associated membrane protein 2)
- TSKU (tsukushi, small leucine rich proteoglycan)
- UBE2C (ubiquitin conjugating enzyme E2 C)
- UBQLN2 (ubiquilin 2)
- VAPB (VAMP associated protein B and C)
- XBP1 (X-box binding protein 1)
- ZKSCAN5 (zinc finger with KRAB and SCAN domains 5)
- ZNF821 (zinc finger protein 821)
- ZNF83 (zinc finger protein 83)

Down-regulated or lower (122):
- DYNC1LI2 (dynein cytoplasmic 1 light intermediate chain 2)
- CRYBB1 (crystallin beta B1)
- H2BC8 (H2B clustered histone 8)
- CALD1 (caldesmon 1)
- GPR161 (G protein-coupled receptor 161)
- EVPL (envoplakin)
- GATA3 (GATA binding protein 3)
- IGF2R (insulin like growth factor 2 receptor)
- B4GALT7 (beta-1,4-galactosyltransferase 7)
- FABP6 (fatty acid binding protein 6)
- FOXM1 (forkhead box M1)
- CPSF7 (cleavage and polyadenylation specific factor 7)
- BIRC2 (baculoviral IAP repeat containing 2)
- XK (X-linked Kx blood group antigen, Kell and VPS13A binding protein)
- HSP90AA1 (heat shock protein 90 alpha family class A member 1)
- ANGPT2 (angiopoietin 2)
- ANGEL2 (angel homolog 2)
- ADH5 (alcohol dehydrogenase 5 (class III), chi polypeptide)
- IGHM (immunoglobulin heavy constant mu)
- HEPH (hephaestin)
- GART (phosphoribosylglycinamide formyltransferase, phosphoribosylglycinamide synthetase, phosphoribosylaminoimidazole synthetase)
- GAPDH (glyceraldehyde-3-phosphate dehydrogenase)
- KNL1 (kinetochore scaffold 1)
- DEXI (Dexi homolog)
- ZNF79 (zinc finger protein 79)
- BCKDHB (branched chain keto acid dehydrogenase E1 subunit beta)
- DBR1 (debranching RNA lariats 1)
- CRTC3 (CREB regulated transcription coactivator 3)
- CYP2W1 (cytochrome P450 family 2 subfamily W member 1)
- LDAH (lipid droplet associated hydrolase)
- HDLBP (high density lipoprotein binding protein)
- GPATCH8 (G-patch domain containing 8)
- SUB1 (SUB1 regulator of transcription)
- SUGCT (succinyl-CoA:glutarate-CoA transferase)
- ATP8B2 (ATPase phospholipid transporting 8B2)
- CYP1A2 (cytochrome P450 family 1 subfamily A member 2)
- NUP133 (nucleoporin 133)
- DRP2 (dystrophin related protein 2)
- ZNF593 (zinc finger protein 593)
- EVA1B (eva-1 homolog B)
- GSDME (gasdermin E)
- IL17RC (interleukin 17 receptor C)
- CSNK2A1 (casein kinase 2 alpha 1)
- CDIP1 (cell death inducing p53 target 1)
- ZNHIT3 (zinc finger HIT-type containing 3)
- PKLR (pyruvate kinase L/R)
- ZNHIT6 (zinc finger HIT-type containing 6)
- SYNRG (synergin gamma)
- STK10 (serine/threonine kinase 10)
- FZD9 (frizzled class receptor 9)
- RETREG2 (reticulophagy regulator family member 2)
- ASF1A (anti-silencing function 1A histone chaperone)
- EID1 (EP300 interacting inhibitor of differentiation 1)
- CYLD (CYLD lysine 63 deubiquitinase)
- COMT (catechol-O-methyltransferase)
- CENPC (centromere protein C)
- HESX1 (HESX homeobox 1)
- ELOB (elongin B)
- IDH3G (isocitrate dehydrogenase (NAD(+)) 3 non-catalytic subunit gamma)
- KANSL1L (KAT8 regulatory NSL complex subunit 1 like)
- INF2 (inverted formin 2)
- CALR (calreticulin)
- CRAT (carnitine O-acetyltransferase)
- PTK2B (protein tyrosine kinase 2 beta)
- LAMB4 (laminin subunit beta 4)
- CNPY2 (canopy FGF signaling regulator 2)
- CRY2 (cryptochrome circadian regulator 2)
- BABAM2 (BRISC and BRCA1 A complex member 2)
- CSPG4 (chondroitin sulfate proteoglycan 4)
- AMZ2 (archaelysin family metallopeptidase 2)
- DICER1 (dicer 1, ribonuclease III)
- ATG4B (autophagy related 4B cysteine peptidase)
- DACH1 (dachshund family transcription factor 1)
- HBS1L (HBS1 like translational GTPase)
- C2orf68 (chromosome 2 open reading frame 68)
- ALDH6A1 (aldehyde dehydrogenase 6 family member A1)
- DBP (D-box binding PAR bZIP transcription factor)
- FLAD1 (flavin adenine dinucleotide synthetase 1)
- COPB2 (coat protein complex I subunit beta 2)
- BPTF (bromodomain PHD finger transcription factor)
- DENR (density regulated re-initiation and release factor)
- CALM1 (calmodulin 1)
- HFE (homeostatic iron regulator)
- CGREF1 (cell growth regulator with EF-hand domain 1)
- EVI5 (ecotropic viral integration site 5)
- ME2 (malic enzyme 2)
- NAV2 (neuron navigator 2)
- AKAP7 (A-kinase anchoring protein 7)
- HSPH1 (heat shock protein family H (Hsp110) member 1)
- CPA2 (carboxypeptidase A2)
- ERAL1 (Era like 12S mitochondrial rRNA chaperone 1)
- CHST5 (carbohydrate sulfotransferase 5)
- CLTCL1 (clathrin heavy chain like 1)
- TENT4A (terminal nucleotidyltransferase 4A)
- TP53BP1 (tumor protein p53 binding protein 1)
- ACAA1 (acetyl-CoA acyltransferase 1)
- PPIG (peptidylprolyl isomerase G)
- ZNF783 (zinc finger protein 783)
- EML3 (EMAP like 3)
- GABRP (gamma-aminobutyric acid type A receptor subunit pi)
- DLK2 (delta like non-canonical Notch ligand 2)
- HSD17B12 (hydroxysteroid 17-beta dehydrogenase 12)
- MROH9 (maestro heat like repeat family member 9)
- H2AZ2 (H2A.Z variant histone 2)
- GRM1 (glutamate metabotropic receptor 1)
- EPHB6 (EPH receptor B6)
- BLOC1S1 (biogenesis of lysosomal organelles complex 1 subunit 1)
- ZNHIT2 (zinc finger HIT-type containing 2)
- IFI44L (interferon induced protein 44 like)
- FBXL6 (F-box and leucine rich repeat protein 6)
- ZNF586 (zinc finger protein 586)
- CRKL (CRK like proto-oncogene, adaptor protein)
- DVL1 (dishevelled segment polarity protein 1)
- EIF4G3 (eukaryotic translation initiation factor 4 gamma 3)
- ALPL (alkaline phosphatase, biomineralization associated)
- COX7C (cytochrome c oxidase subunit 7C)
- EXT2 (exostosin glycosyltransferase 2)
- TRAP1 (TNF receptor associated protein 1)
- OLFML2B (olfactomedin like 2B)
- TMEM267 (transmembrane protein 267)
- TRIM2 (tripartite motif containing 2)
- MAPKBP1 (mitogen-activated protein kinase binding protein 1)
